Hydroxyfasudil_NCI-H596
Homo sapiens, Harmonizome dataset Tahoe Therapeutics Tahoe 100M Perturbation Atlas

Hydroxyfasudil perturbation in NCI-H596 cell line (Tahoe Therapeutics)

Set type: drug perturbation
Association: gene-drug perturbation associations by differential expression of gene following drug perturbation
Measurement: gene expression by RNA-seq

Increased expression (100):
EXT1, NDRG1, CD55, EIF1, ZC3HAV1, PTPRK, EPS8, MYO1E, DSCAM, ALCAM, NEDD4L, RORA, APLP2, HSP90AA1, KMT2E, NAP1L1, DST, RPL15, LRRFIP1, FNIP1, STC1, ZFAND3, RPS12, RPL11, GPRC5A,
GRB10, FTL, B2M, GFPT1, EIF4G3, MUC2, SCAF11, JMJD1C, VCL, GOLGA4, SQSTM1, ZNF292, SPAG9, FLNB, RPLP1, HDLBP, AKAP13, DSPP, POTEF, HDAC9, LDHA, KCNK1, RAB7A, RPS3, STK24,
BRIP1, RAD51B, TOP1, TBC1D22A, YBX3, RPS8, MBD5, H3-3B, LMO7, TNRC6B, AKAP9, TPT1, GBE1, RPL38, PPP3CA, RPL23, ITPRID2, PRELID2, PTPRG, RPS4X, RICTOR, SP100, SPTBN1, PIAS1, PDE4D,
ERC2, ANKRD11, HNRNPH1, ERO1A, CUX1, CD44, MYOF, LMNA, LOC102724023, RPL28, USP34, MYH9, OXSR1, PKM, SLC25A37, ATXN2, RPS11, HSP90AB1, RNF213, NIPBL, ACTR2, ESYT2, ARRDC3, MYO6, RBM26

Decreased expression (100):
- FN1 (fibronectin 1)
- VIM (vimentin)
- FTH1 (ferritin heavy chain 1)
- PRKCA (protein kinase C alpha)
- EFNA5 (ephrin A5)
- HSP90B1 (heat shock protein 90 beta family member 1)
- EEF2 (eukaryotic translation elongation factor 2)
- MMAB (metabolism of cobalamin associated B)
- KMT2C (lysine methyltransferase 2C)
- RBPJ (recombination signal binding protein for immunoglobulin kappa J region)
- EGFR (epidermal growth factor receptor)
- ITGB1 (integrin subunit beta 1)
- IGFBP3 (insulin like growth factor binding protein 3)
- TTC3 (tetratricopeptide repeat domain 3)
- NCOR1 (nuclear receptor corepressor 1)
- RPL37A (ribosomal protein L37a)
- ENO1 (enolase 1)
- SLTM (SAFB like transcription modulator)
- OSMR (oncostatin M receptor)
- CXCL8 (C-X-C motif chemokine ligand 8)
- GPC6 (glypican 6)
- MCL1 (MCL1 apoptosis regulator, BCL2 family member)
- RUNX1 (RUNX family transcription factor 1)
- VMP1 (vacuole membrane protein 1)
- MAP4 (microtubule associated protein 4)
- TRIO (trio Rho guanine nucleotide exchange factor)
- FNDC3B (fibronectin type III domain containing 3B)
- KPNB1 (karyopherin subunit beta 1)
- PLCB1 (phospholipase C beta 1)
- ELL2 (elongation factor for RNA polymerase II 2)
- PDE8A (phosphodiesterase 8A)
- FMNL2 (formin like 2)
- BLZF1 (basic leucine zipper nuclear factor 1)
- MT2A (metallothionein 2A)
- IMMP2L (inner mitochondrial membrane peptidase subunit 2)
- PRRC2C (proline rich coiled-coil 2C)
- RPS6 (ribosomal protein S6)
- ANKHD1 (ankyrin repeat and KH domain containing 1)
- TBL1XR1 (TBL1X/Y related 1)
- ITGA6 (integrin subunit alpha 6)
- BCAR3 (BCAR3 adaptor protein, NSP family member)
- ARID2 (AT-rich interaction domain 2)
- KANSL1 (KAT8 regulatory NSL complex subunit 1)
- BRWD1 (bromodomain and WD repeat domain containing 1)
- HNRNPA2B1 (heterogeneous nuclear ribonucleoprotein A2/B1)
- RBM39 (RNA binding motif protein 39)
- MACF1 (microtubule actin crosslinking factor 1)
- HELZ (helicase with zinc finger)
- KDM7A (lysine demethylase 7A)
- HNRNPD (heterogeneous nuclear ribonucleoprotein D)
- RPL37 (ribosomal protein L37)
- EHBP1 (EH domain binding protein 1)
- NPM1 (nucleophosmin 1)
- TMSB10 (thymosin beta 10)
- RTN4 (reticulon 4)
- SMAD2 (SMAD family member 2)
- ASPH (aspartate beta-hydroxylase)
- MYO10 (myosin X)
- GNAQ (G protein subunit alpha q)
- SEPTIN7 (septin 7)
- GMDS (GDP-mannose 4,6-dehydratase)
- RNF145 (ring finger protein 145)
- THSD4 (thrombospondin type 1 domain containing 4)
- ZBTB20 (zinc finger and BTB domain containing 20)
- RPLP2 (ribosomal protein lateral stalk subunit P2)
- DOCK5 (dedicator of cytokinesis 5)
- PDE10A (phosphodiesterase 10A)
- RPL7A (ribosomal protein L7a)
- AQR (aquarius intron-binding spliceosomal factor)
- CTNNA1 (catenin alpha 1)
- MYCBP2 (MYC binding protein 2)
- ZNF644 (zinc finger protein 644)
- LPP (LIM domain containing preferred translocation partner in lipoma)
- HSPA5 (heat shock protein family A (Hsp70) member 5)
- DLG1 (discs large MAGUK scaffold protein 1)
- FOXP1 (forkhead box P1)
- SIPA1L3 (signal induced proliferation associated 1 like 3)
- SBF2 (SET binding factor 2)
- MAP7 (microtubule associated protein 7)
- IGF2BP2 (insulin like growth factor 2 mRNA binding protein 2)
- RSF1 (remodeling and spacing factor 1)
- FOXN3 (forkhead box N3)
- CLIP1 (CAP-Gly domain containing linker protein 1)
- GAPDH (glyceraldehyde-3-phosphate dehydrogenase)
- RAN (RAN, member RAS oncogene family)
- RPL9 (ribosomal protein L9)
- NALF1 (NALCN channel auxiliary factor 1)
- PLOD2 (procollagen-lysine,2-oxoglutarate 5-dioxygenase 2)
- RPL7 (ribosomal protein L7)
- RYBP (RING1 and YY1 binding protein)
- PABPC1 (poly(A) binding protein cytoplasmic 1)
- TXNRD1 (thioredoxin reductase 1)
- ABL2 (ABL proto-oncogene 2, non-receptor tyrosine kinase)
- PAPOLA (poly(A) polymerase alpha)
- OSBPL10 (oxysterol binding protein like 10)
- RPL13A (ribosomal protein L13a)
- FRMD4A (FERM domain containing 4A)
- SLC38A1 (solute carrier family 38 member 1)
- PTK2 (protein tyrosine kinase 2)
- TCF12 (transcription factor 12)
